Set: Exacerbated Foot Reactions Class-Switching GSE113075 1
Species: Mus musculus
Database: Enrichr library RNAseq Automatic GEO Signatures Mouse
Study: GSE113075
Set type: genes differentially expressed between conditions of a GEO RNA-seq study

Up-regulated or higher (250):
Eef1d, Selenof, Rpl37rt, Rpl7, Cox7a2l, Laptm4a, Uqcrh, Anapc11, Vamp7, Chchd2, Nsmce1, Hint1, Rpl39, Cldn5, Gm10275, Btf3l4, Med28, Eef1b2, Mrpl24, Abracl, Rps20, Ddrgk1, Naca, Rps25, Cnih1,
Rpl35, Gtf2a2, Mettl23, Klra8, Gpm6a, Rps2-ps10, Rpl22l1, Rpl22, Ggh, Sh3gl3, Gm15500, Tomm20, Bod1, Uqcrfs1, Atp5me, Rpl27a, Rpl19, Rpl23, Itm2b, Cox6c, Pfdn5, Atp5mc2, Uqcrb, Rpl32, Rpl10a-ps1,
Snrpf, Rpl26, Rpl37a, Sdhc, Sec61b, Rnf7, Gpx4, Rpl30, Aif1, Rps5, Uqcc2, Ptpn18, Rpl9-ps7, Atp5mg, Rpl11, Ms4a6b, Snrpe, Clec1b, Cox8a, Rpl9, Gm4540, Pigp, Rab18, Lamp2, Nphs1,
Gm10177, Mrps14, Vkorc1, Rps13, mt-Co3, Il15, Tpt1, Rpl35rt, Grcc10, Sem1, Mpc1, Dnah6, Cript, Ndufa6, Rps27a-ps3, Btf3, Rps2, Rps18, Snrpg, Ciao2a, Rps9, Nsmce4a, Rps12-ps3, Rpl18a, Rpl12,
Rpl36al, Rpl36a, Ift25, Sat1, Rps28, Txndc17, Esd, Rps7, Gpx3, Gng11, Emg1, Rpl17, Gpr34, Rnase4, Rpl23a, Cst3, Rps15, Rps10, Rps3a1, Cox4i1, Vti1b, Dnajc15, Npm3, Slirp, Rpl37, Fam174a,
Tmsb4x, Sptssa, Jam3, Hexa, Id1, Rpl6, Gm7332, Tmem33, Sec61g, Adh1, Cyp2f2, Lipo3, Gm4332, Hspe1, Rpl38, Ndufs6, Clec4g, Rack1, Qdpr, Mrpl52, Tomm7, Rpl15-ps3, Spryd7, Rbx1, Rps3,
Gm9794, Rpl10a, Rpl31, Laptm4b, Gm9843, Gm12918, Rps27a, Rpl24, H1f0, Mpc2, Cox7a2, Kdelr1, Rpl36-ps12, mt-Atp8, Atp5f1e, Eif3m, Osgep, Tk2, Rplp0, Bst2, Rpl3, Rps14, Ndufa2, Rpl34, Rpsa,
Nme2, Taf10, Hprt1, Rps21, Fau, Clec14a, Srp9, Cops9, Rpl41, Rps27, Rpl13a, Tspan3, Rtraf, Siglech, Rgs10, mt-Nd3, Il18, Rpl5, Gng10, Rps15a, Gm7536, Fxyd6, Rps23-ps1, Cldn11, Slc40a1,
Ndufv2, Rps27rt, Fundc2, Tmed2, Atp5mj, Hes1, Polr2k, Igf1, Rps24, Izumo1r, Rpl27, Fundc1, Sgpp1, Ly6c2, Eif3h, Rpl35a, Gpr160, Odc1, Rps19, GM11518, Mrps16, Use1, mt-Atp6, Psmb1, Churc1,
Pet100, LHFP, Tmem242, Sumo1, Rps23, Hscb, Mmrn1, Sod1, Prkra, Rpl13, Ndufa3, Nudt19, Txn2, Tm2d1, Bola3, Gm5148, Mrgprb2, Rps17, Rps16, C1d, Zfas1, Rps6, Gm8186, Ndufb9

Down-regulated or lower (249):
Hcfc1, Arid5b, Zswim8, Mgat5, Sptbn1, Aak1, Cxcr4, Prex1, Ssh2, Ncoa6, Cntln, Sfswap, Tlr9, Ceacam1, Atad2, Setd1a, Myo9a, Hnrnpul1, Ikzf3, Dvl3, Gvin4, Fam168a, Cdk13, Supt16, Zfp831,
Abl1, Myh9, Dnmt1, Septin11, Cnot1, Chd7, Tnip1, Ddit4, Sptan1, Col1a1, Crtc3, Rb1cc1, Armcx4, Setd5, Acin1, Zfp335, Mrtfa, Eif4g1, Smarcc1, Cux1, Prdm2, Dnajc13, Phf21a, C2cd3, Chd3,
Gsk3b, Tsc22d3, Micall1, Gabpb2, Nsd1, Eif2ak4, Depdc5, Kdm2a, Jak2, Sh3pxd2a, Arhgap45, Klf13, Cmah, Exoc4, Phrf1, Traf3, Ciita, Ccdc88b, Fnbp1, Slc6a6, Ythdc1, Prrc2b, Rassf2, Calcoco1, Mink1,
Adam19, Wnk1, Bicral, Ube4b, Ncoa3, Dnm2, Piezo1, Cic, Khsrp, Akna, Hip1, Nfe2l1, Szt2, Senp6, Tln1, Sympk, Syk, Prr12, Heg1, Dennd4a, Irak3, Pcf11, Srrm1, Brpf3, Ighv1-75,
Ddx23, Dnmt3a, Myo9b, Zfp292, Runx3, Ppip5k2, Dock2, Ccnd2, Epb41, Rin3, Btaf1, Ets1, Map4k4, Sipa1l3, Itgal, Cep290, Stk10, Ralgapa1, Mark2, Pcm1, Tut7, Furin, Cep250, Aff1, Col3a1,
Lyst, Plxna1, Cdk12, Gm45234, Flii, Cd93, Hnrnpul2, Hk1, Trim56, Ccar2, Heatr5b, Tcof1, Kat6a, Gon4l, Alyref, Srcap, Psd4, Nol8, Pag1, Tut4, Zmynd11, Itsn2, Polr2a, Prr14l, Lmtk2,
Nup210, Igkv3-5, Dock8, Ighv1-71, Zfp652, Arid5a, Atp2b4, Phf8, Ankrd52, Zc3h18, Fkbp15, Ice1, Tle3, Arhgap31, Chd9, Card11, Kdm5c, Flnb, Atf6, Ccr4, Ppp1r12a, Cfap43, Cnbd2, Kri1, Brd4,
Tsc1, Stat3, Peak1, Nfic, Upf1, Cd300ld3, Dot1l, Usf3, Ralbp1, Safb, Tnrc18, Jade2, Clasp1, Arhgap25, Ighv1-55, Arhgef18, Fhod1, Wdfy4, Fmnl1, Nup98, Ankrd11, Cyfip2, Ubap2l, Ace, Phf20,
Smc6, Sipa1, Kmt2b, Mga, Cemip2, Iars1, Atg2b, Glg1, Incenp, Cep120, Ago2, Ppp1r9b, Akap13, Cast, Dhx38, Ighv5-6, Dhx9, Polr1a, Sbno2, Rnf123, Smarca4, Kif21b, Zmiz1, Hmgn2-ps, Prrc2a,
Zfp398, Marf1, Golga4, Thrap3, Dock10, Chd4, Atxn2l, Mybbp1a, Cdc42bpb, Bptf, Nfkb1, Ece1, Myo18a, Kif11, Pdcd11, Hdlbp, Trrap, Nup188, Smarcc2, Ctr9, Srrm2, Tmem131l, Iqgap1, Sik3
